MGS77 Rat gastrocnemius space flight v untreated PMID 14715702
Rattus norvegicus, Enrichr library SysMyo Muscle Gene Sets

Study: PMID:14715702
Set type: genes differentially expressed in disease samples or models against controls
Resource: http://sys-myo.rhcloud.com/

Up-regulated or higher (48):
- Pnpla2 (patatin like domain 2, triacylglycerol lipase)
- Spsb1 (splA/ryanodine receptor domain and SOCS box containing 1)
- Mt1f (metallothionein 1F)
- Ampd3 (adenosine monophosphate deaminase 3)
- Pprc1 (PPARG related coactivator 1)
- Rpf2 (ribosome production factor 2 homolog)
- Siah1 (siah E3 ubiquitin protein ligase 1)
- Wdr43 (WD repeat domain 43)
- E9PTU6
- Map1b (microtubule-associated protein 1B)
- Zfp777 (zinc finger protein 777)
- Ppp1r15a (protein phosphatase 1, regulatory subunit 15A)
- RARSHDLBP
- Pelo (pelota mRNA surveillance and ribosome rescue factor)
- Gpnmb (glycoprotein nmb)
- Ssb (small RNA binding exonuclease protection factor La)
- Ube2j2 (ubiquitin-conjugating enzyme E2, J2)
- Sat1 (spermidine/spermine N1-acetyl transferase 1)
- Klhl24 (kelch-like family member 24)
- Nup50 (nucleoporin 50)
- Mt1a (metallothionein 1a)
- Rsbn1 (round spermatid basic protein 1)
- Btaf1 (B-TFIID TATA-box binding protein associated factor 1)
- Chac1 (ChaC glutathione-specific gamma-glutamylcyclotransferase 1)
- Tmem140 (transmembrane protein 140)
- Arg2 (arginase 2)
- Btd (biotinidase)
- Rpl31 (ribosomal protein L31)
- Bmal1 (basic helix-loop-helix ARNT like 1)
- Atrn (attractin)
- Fem1b (fem-1 homolog B)
- Tgif1 (TGFB-induced factor homeobox 1)
- Rassf2 (Ras association domain family member 2)
- Ell (elongation factor for RNA polymerase II)
- Nr4a3 (nuclear receptor subfamily 4, group A, member 3)
- Hnrnpul2 (heterogeneous nuclear ribonucleoprotein U-like 2)
- Rasl11a (RAS-like family 11 member A)
- Atp5mk (ATP synthase membrane subunit K)
- Pdk4 (pyruvate dehydrogenase kinase 4)
- Ift46 (intraflagellar transport 46)
- Fbxo28 (F-box protein 28)
- Zfp622 (zinc finger protein 622)
- Psen1 (presenilin 1)
- Fbxo34 (F-box protein 34)
- Eif4a2 (eukaryotic translation initiation factor 4A2)
- Supt6h (SPT6 homolog, histone chaperone and transcription elongation factor)
- Ucp3 (uncoupling protein 3)
- Il1r2 (interleukin 1 receptor type 2)
